Organism: Mus musculus
Source: Enrichr library SysMyo Muscle Gene Sets
Set type: genes differentially expressed in disease samples or models against controls
Resource: http://sys-myo.rhcloud.com/

Up-regulated or higher (203):
Abca1, Acaa2, Acadl, Acsl1, Adam10, Add3, Ahsg, Ak3, Alb, Alg10, Alkbh3os1, Amot, Angptl1, Ankrd40, Anxa1, Apoa1, Apoa2, Apob, Arih1, Arl5a, Arl6ip5, Asb18, Aspn, Atp2a2, Axl,
BC048679, Bdh1, Bmpr1a, C1galt1, Cast, Ccdc3, Ccn2, Ccng1, Cd9, Cilp, Col1a2, Comp, Cps1, Cpz, Crk, Crkl, Ctnnb1, Cyp1a2, Cyp2c50, Cyth3, Decr1, Dlat, Doc2a, Dyrk1a, Ech1,
Eci1, Eif4g1, Epas1, Etfdh, Fabp1, Fam120a, Fam170b, Fbxl3, Fmod, Gabpa, Ganc, Gc, Golph3, Got1, Gpam, Gpm6b, Gsdme, Gspt1, Gtf2i, Hadha, Hamp, Hccs, Hdlbp, Hipk1, Hsdl2,
Hsp90b1, Igfbp7, Immt, Ints8, Islr, Itgb1, Itgbl1, Jak1, Kcnj11, Klhl24, Kpna1, Kpna3, Krt18, Laptm4a, Dld, LHFP, Lims1, Lin7c, Lingo1, Lmod2, Lox, Lrrc39, Lrrn1, Ltbp4, Lum,
Mapk9, Mbd2, Mgp, Mims1, Mmp2, Msrb3, Psap, Mtfr1, Mtmr1, Mtus1, Mtx2, Mug1, Mup3, Mybpc1, Myl9, Nampt, Ndfip1, Nedd4, Omd, Pafah1b1, Pah, Pam, Pamr1, Papola, Pdha1,
Pdhx, Pigr, Pkia, Plekha3, Ccn3, Prelp, Prg4, Prkar1a, Proc, Prxl2c, Psg23, Pstpip2, Ptpra, Qrich1, Rab18, Rae1, Ralgapa1, Rcn3, Rgs5, Rmdn1, Rmnd5a, Rnf13, Rsl1d1, Cd36, Scn4a,
Sec24b, Serinc1, Serpina1a, Serpina1b, Serpina1c, Serpinf1, Serping1, Sgce, Sh2b3, Slc22a5, Slc25a11, Slfn5, Slmap, Smad3, Smoc2, Snrpn, Add1, Stom, Sugt1, Sync, Tecpr2, Thbs1, Thbs2, Thbs4, Timp2,
Tlk1, Tm6sf1, Tmed7, Tmem126b, Tmem64, Tmem65, Tnc, Tnmd, Tpp2, Tppp3, Trak1, Trbj2-1, Ttr, Tusc3, Twsg1, Txndc5, Ubr3, Ufl1, Ulk1, Uox, Usp12, Usp15, Usp8, Vps50, Wdr1,
Wee1, Zfand5, Zfp106

Set: MGS1481 Murine skel muscle high fat diet 42d v control GSE73036
Study: GSE73036
